# AW-10-0667_0.1uM

Organism: Homo sapiens
Source: Harmonizome dataset NIBR DRUG-seq U2OS MoA Box Gene Expression Profiles
Set type: drug perturbation
Association: gene-drug perturbation associations by differential expression of gene following drug perturbation
Measurement: gene expression by RNA-seq

Dose=0.1uM, Clofibrate (Novartis, 2796)

Increased expression (20):
- RPL36A-HNRNPH2 (RPL36A-HNRNPH2 readthrough)
- TIMM8B (translocase of inner mitochondrial membrane 8 homolog B)
- CCR1 (C-C motif chemokine receptor 1)
- VAPA (VAMP associated protein A)
- RPS16 (ribosomal protein S16)
- NAA10 (N-alpha-acetyltransferase 10, NatA catalytic subunit)
- APRT (adenine phosphoribosyltransferase)
- VRK1 (VRK serine/threonine kinase 1)
- SYNGAP1 (synaptic Ras GTPase activating protein 1)
- NT5DC2 (5'-nucleotidase domain containing 2)
- RBM10 (RNA binding motif protein 10)
- RPS18 (ribosomal protein S18)
- UBA1 (ubiquitin like modifier activating enzyme 1)
- FBXW5 (F-box and WD repeat domain containing 5)
- UBB (ubiquitin B)
- MYL6 (myosin light chain 6)
- DNAJC7 (DnaJ heat shock protein family (Hsp40) member C7)
- RPL11 (ribosomal protein L11)
- GPC1 (glypican 1)
- SCARA3 (scavenger receptor class A member 3)

Decreased expression (3):
- JPT1 (Jupiter microtubule associated homolog 1)
- NDC80 (NDC80 kinetochore complex component)
- TFDP1 (transcription factor Dp-1)

Link: https://pubchem.ncbi.nlm.nih.gov/compound/2796
